# LJP006 BT20 3H-GSK-2126458-0.37

Organism: Homo sapiens
Source: Enrichr library LINCS L1000 Chem Pert
Set type: genes differentially expressed after treatment with a drug or compound
Resource: https://clue.io/

Up-regulated or higher (34):
ATP6AP2, CHIC2, COL11A1, DEPTOR, DLK1, FGFR3, GBP2, GRAMD2B, GRB7, GREM1, GSN, HMOX1, KCTD12, KLHDC2, KLHL21, LMO4, MMP12, MXI1, NIBAN1, P4HA1, PDZRN3, PJA2, PLAT, PTN, RGCC,
SERPING1, SESN1, SOX4, TCF7L2, TMT1A, TSC22D3, UCHL1, VAV3, VCAN

Down-regulated or lower (31):
ARHGAP29, C1orf116, CALB1, CCN1, DKK1, DLC1, EDN1, EGR1, FOSB, FOSL1, GADD45A, GPRC5A, HBEGF, HSPA8, ID1, IER3, JMJD6, JUN, LTF, MALL, MAT2A, NELL2, ODC1, PHLDA1, PLK2,
SEL1L3, SLPI, SRSF7, TGFA, TM4SF1, TYMS
